Set: TGFBR1
Organism: Homo sapiens
Source: Harmonizome dataset CM4AI KOLF21J CRISPRi Gene Perturbation Atlas
Set type: gene perturbation
Association: gene-gene perturbation associations by differential expression of gene A following perturbation of gene B
Measurement: gene expression by RNA-seq
transforming growth factor, beta receptor 1. The protein encoded by this gene forms a heteromeric complex with type II TGF-beta receptors when bound to TGF-beta, transducing the TGF-beta signal from the cell surface to the cytoplasm. The encoded protein is a serine/threonine protein kinase. Mutations in this gene have been associated with Loeys-Dietz aortic aneurysm syndrome (LDAS). Multiple transcript variants encoding different isoforms have been found for this gene. [provided by RefSeq, Aug 2008] (NCBI Entrez Gene Database, 7046)

Increased expression (298):
HTR3E, CPA2, SHISA3, NR6A1, BTNL9, NPIPA5, CALHM3, TREX2, NHLH1, TMPRSS11D, LOC124900192, CD70, TBX10, ENTHD1, MAGIX, PLB1, ENPP6, ACADL, GABRR3, PFKFB1, GPR85, LILRB3, P2RY13, PRB1, ATP13A4,
PSTPIP1, CFAP54, UCP1, KCNJ1, CSTL1, ASB17, SLC16A11, FGF21, SLC6A2, MAP3K7CL, FAM167A, WDR87, SERPINA12, TP53INP2, HEATR1, IL22RA1, NR1H4, BTLA, OSR2, GJB3, SSTR5, RFX6, SETSIP, B3GNT7, CHRNB3,
NMUR1, PNLDC1, CAMK1G, RNASE9, RNASE7, KRTAP12-1, SOST, GRM2, WNT8B, HEPACAM2, CCL3L3, GYPB, GPR20, TAL2, C1orf146, TNIP3, SP7, ARHGEF15, SLC9C2, FGFR1, TDRD6, MS4A18, NPR3, SPMIP9, GBP1,
ZNF726, MGAM, DNAAF1, SPATA31C2, OR6F1, CYLC1, ARMCX5-GPRASP2, GAL3ST2, REP15, GATA2, GBP4, OTOA, DEFB108B, OR56B2, INSYN1, SPAAR, GREP1, OR52P1, CIBAR2, CLEC20A, TEX13D, H2AC1, DUSP29, MTARC2, GATA5,
PRDM7, PCDHGC5, ARL5C, PRB4, SCRG1, TMEM229A, OR2AT4, ATR, KLHL34, NTRK2, NTRK1, PLVAP, SBK3, VIT, CLDN9, FAM43B, ASIC4, FIZ1, ID3, OVOL1, CCR3, GJD4, CXCL14, CYP3A4, LDHAL6B,
SCN10A, WNT11, GPR75, GLOD5, PCDHA11, GTF2A1L, ABCA13, C8orf89, CARD9, PRR15L, TCF21, TSPAN32, POU3F2, SP100, GFRAL, ITGB3, CFAP47, KLK2, KLK7, POTEA, AMER3, ZNF843, KISS1, EHF, KRTAP5-11,
RFPL1, KCNA6, NDNF, CDH10, PKDREJ, CXCR2, MAP3K19, KCNK3, TMEM132B, CHI3L2, KCNC2, OR9Q1, MBOAT4, IL19, DRD2, CYP2A6, RANBP3L, DMRT1, APOL6, KCNJ15, C5orf46, ASCL5, RASA4, NLRP3, RIBC1,
NLRP4, CD27, PLCD4, CD226, LMX1A, SIDT1, CD22, TET2, MRGPRX3, TMEM52B, ANKRD30A, LRRC24, GHRH, ESPNL, AP1S1, ADAM20, TMEM86B, GSTA1, CLCNKB, NNMT, PSMA8, IFNG, FRMPD2, PGR, TGM3,
ASL, SLC2A12, SLC7A8, BBS9, TMEM97, SGSM1, FAM149B1, PRTG, INHBC, RHCG, SACK1E, CDKN3, CALY, LCT, MYO18B, SNTA1, JARID2, TNFRSF1B, RUNX3, GRAPL, SP140, FBXW11, PRKCA, EXOC2, PPP1R12C,
TRIM5, NSUN4, FUT8, RAPGEF1, ZFYVE26, DNAJC16, FAS, SFMBT2, HECW2, ANP32B, LAMA1, DLGAP1, PRIMA1, MRPL23, SLIT2, UBTD2, SNRPB, GLB1L2, RNASET2, CHGA, DDB2, JRKL, HAUS2, NPHP4, MRAP2,
AUTS2, ATG2B, UCHL1, MTNAP1, TMEM44, TMEM107, ZNF251, RORB, SLC67A2, APOC1, CD24, SLC44A2, PABIR1, LARGE1, LYRM9, TEAD4, PCSK6, ZCRB1, SUCLG1, ACOT13, HUNK, PCDHA12, ZNF883, KIAA1217, CTNNB1,
OGFOD1, ZBTB17, NUP54, GPRASP2, S100A16, UBFD1, SUFU, TOGARAM1, RPRD1A, REPS1, SNW1, USF2, SOX11, ADGRL3, EFCAB6, POLE3, ZNF266, MEAK7, DGUOK, ELMO2, TNFRSF12A, METTL13, ZNF19

Decreased expression (188):
ENTREP1, SLC2A4, ZFP28, UTRN, ETV2, NRBP2, NUTM2G, ARHGDIG, TFAP2E, SPMIP6, LAG3, SEPTIN4, CFAP210, TTN, FETUB, ACOXL, CCDC157, GNA14, HSBP1L1, NDST2, NOXO1, TCF7L1, MSC, CCDC142, SUSD2,
TGFBR1, C1orf21, NLRP7, IL34, MYCBPAP, MAP4K3, CACNA2D3, ZBED6, FOXO1, MMP3, HMX2, ADIRF, LEFTY2, SHE, CSPG4, HTR2C, IL17D, SYDE2, CNTN1, ITGB5, LSMEM1, ANAPC10, TFF3, KLHL10, SUPV3L1,
ERVV-2, ASXL3, SERPINB9, CCER2, YJU2, C10orf105, CRACDL, CCDC163, ITGA11, SLCO2B1, LAMA4, VEZT, IZUMO3, ADAM8, GIP, PVRIG, PCDHB11, MEOX2, IRGM, PIWIL2, MAD2L2, ASIC2, ADPRH, TEX19, LYL1,
C17orf114, ARMC2, LEFTY1, NINJ2, SLC39A10, ETS1, ARFGAP1, CNRIP1, FBXO27, CPTP, KIF1B, GDI2, FOXO3B, PHLDB2, MPRIP, TMEM106C, JAKMIP2, ADRA2C, FES, RCE1, ANK3, GPC4, PTPRG, ECSIT, PFKM,
COL14A1, MATN4, GGT7, RECQL, EPB41L1, HCN1, NPM3, CCDC80, SRPX, SPOCK3, GPR176, NOP2, MCCC2, OBSL1, ZNF749, HYCC1, STOX2, NSD2, MRPS18C, CDC34, GLI3, SNX29, PRPF19, RBM6, CNKSR2,
DHODH, UTP14A, GPC6, MTRES1, SMURF1, THBS2, PLOD2, UBE3D, SLC16A12, CALD1, PPRC1, PSD, A2M, SLCO5A1, TRIM54, INSC, TBC1D13, PNMA2, RFLNB, UBE2E3, PDIA3, NDEL1, IQSEC2, DHDDS, SNX22,
GRIK1, PRKG1, TYW1B, IL17RD, ZDHHC12, RASGRF2, RAB4A, GALNT17, AARSD1, PSME4, ROBO2, TCEA2, CEP43, NRK, FOXP2, ENTREP3, LRP5, PRKACB, WBP4, SOX4, MTIF2, AKAP8, RRM2B, TMEFF1, ADCY2,
ZNF230, CTSK, IGFBP6, ZSCAN32, ITGA7, KYAT1, TOMM7, ITSN2, EIF3B, POLR1D, RHOA, PRMT2, ZNF219
